# PICK1

Organism: Homo sapiens
Source: Harmonizome dataset CM4AI KOLF21J CRISPRi Gene Perturbation Atlas
Set type: gene perturbation
Association: gene-gene perturbation associations by differential expression of gene A following perturbation of gene B
Measurement: gene expression by RNA-seq

protein interacting with PRKCA 1. The protein encoded by this gene contains a PDZ domain, through which it interacts with protein kinase C, alpha (PRKCA). This protein may function as an adaptor that binds to and organizes the subcellular localization of a variety of membrane proteins. It has been shown to interact with multiple glutamate receptor subtypes, monoamine plasma membrane transporters, as well as non-voltage gated sodium channels, and may target PRKCA to these membrane proteins and thus regulate their distribution and function. This protein has also been found to act as an anchoring protein that specifically targets PRKCA to mitochondria in a ligand-specific manner. Three transcript variants encoding the same protein have been found for this gene. [provided by RefSeq, Jul 2008] (NCBI Entrez Gene Database, 9463)

Increased expression (272):
SLC5A1, LRRC53, PAX8, PAX7, FAM90A1, FETUB, SIGLEC1, OLFM4, MYOM3, HCRTR2, ADGB, TRPV6, RAPSN, CABS1, OR10A2, OR52H1, SLC26A1, ROBO4, FBXL8, OR51G2, IGFL3, SPINK4, NANOS3, TRIM15, ZNF467,
CASP4, TNFSF15, DRP2, RLN3, TTLL2, GABARAP, FAM9B, FGF7, CCDC89, SNAI2, DHRS9, HIGD1C, MEIG1, WFDC13, PITX3, DBH, NPC1L1, ITIH6, ASGR2, CLEC5A, NEUROG3, C8orf74, NPIPA8, C1GALT1C1L, RFX6,
MUC20, SLC43A2, LBX2, BFSP2, TMEM191B, LGALS2, IRX4, CIMIP4, H3-3A, H1-6, STING1, DEFB108B, HPSE, SIM1, PROX2, BDKRB2, DOK2, XKR3, GRAP, OR52E4, MYOCOS, CCN6, SPEGNB, FAM240A, C1orf232,
H3-7, LHFPL7, SEPTIN12, MEIOSIN, CFAP97D1, H2BC3, CABCOCO1, PLAAT2, CCN5, ABCA9, GATA1, SYT15, DMBX1, NPIPB9, PCDHA3, PCDHA2, CAPN14, HDC, SRL, SIX2, TMPRSS11E, HLX, AGTR1, CLEC12A, TLR6,
ADGRG1, POU2F3, CNTN5, ROPN1, NPIPB8, GPR83, OR10AG1, BLNK, PGA5, TCF23, OR2L2, APOBEC4, SH3TC2, NR1H4, C14orf180, KRT17, LAIR1, TRADD, KCNF1, TREH, RSPH10B, ENTPD8, CHI3L1, COL17A1, ZCCHC12,
EMILIN1, EVX2, KRT222, LRTM2, C17orf107, ODF1, CABP5, ZNF365, A3GALT2, CCDC158, KCNK9, ARHGAP20, ZNF703, LCNL1, ANKRD20A1, PLA1A, HSD11B1, ERVV-1, GPR150, KCNA3, DKK1, WNT2, DRC7, ZNF831, BHLHA15,
GOLGA8K, ATP10B, MAGED4B, GSTA1, PCDHA13, TEX12, ITGA8, CFAP47, SAMD7, PTPN22, CTXN2, CEL, ANKRD55, MORN5, GOLGA8R, PLA2G4E, TMEM150B, OR10G4, PDCD1, GH2, POTEJ, IL12A, PARP15, GPRC5D, TCN1,
PRSS51, PTGDR, ANGPTL7, ZBTB3, BPIFC, VCAM1, TCF21, FOSB, TRPM2, LRRC74B, NUTM2B, PGR, RORC, GLT6D1, NLRP5, SPNS3, ZNF474, ABCA13, BARHL2, SYTL4, POPDC2, HSPB2, DHX9, DDX17, CDH26,
MPLKIP, ATF2, ATP5PD, STOML1, HPRT1, EPOP, ZNHIT3, SEC23A, TEKT2, EIF4E1B, PPP1R26, SAMM50, ANO4, P3H2, YIF1A, TDRD12, JUND, NBPF19, STK25, SLC39A8, NABP2, DET1, NPPC, SLC47A1, CRYGN,
UBN1, TENT5A, FASTKD3, ATXN3, DCTN3, GDPD1, ZNF576, C6orf132, DBN1, RPS2, COX7C, SEPHS1, NFE2L3, TNFRSF25, VLDLR, VPS45, A2M, PLGRKT, ZNRD2, PMEPA1, PRADC1, TBK1, RBP7, MRPL14, DCAF4,
SLC25A30, SNW1, VAPB, CYP2B6, SNUPN, RPL19, BUB3, CAND2, NEK3, ACAD11, BLOC1S5, SNRPG, MRPS10, USP51, TMX4, BAIAP3, MRPL50, FSTL3, RELA, PAK4, ERBB3, CMC2

Decreased expression (129):
- TDO2 (tryptophan 2,3-dioxygenase)
- CCSER1 (coiled-coil serine rich protein 1)
- TMEM191C (transmembrane protein 191C)
- VSTM2A (V-set and transmembrane domain containing 2A)
- FNDC8 (fibronectin type III domain containing 8)
- TSNAXIP1 (translin associated factor X interacting protein 1)
- HCRT (hypocretin neuropeptide precursor)
- BTNL2 (butyrophilin like 2)
- SH2D7 (SH2 domain containing 7)
- ERN2 (endoplasmic reticulum to nucleus signaling 2)
- MFHAS1 (multifunctional ROCO family signaling regulator 1)
- SLC7A9 (solute carrier family 7 member 9)
- CD160 (CD160 molecule)
- NUTM2E (NUT family member 2E)
- FADS1 (fatty acid desaturase 1)
- DAND5 (DAN domain BMP antagonist family member 5)
- SPNS2 (SPNS lysolipid transporter 2, sphingosine-1-phosphate)
- LCN10 (lipocalin 10)
- NFE2 (nuclear factor, erythroid 2)
- GNAT2 (G protein subunit alpha transducin 2)
- TRPV2 (transient receptor potential cation channel subfamily V member 2)
- SERF1B (small EDRK-rich factor 1B)
- PPP1R3E (protein phosphatase 1 regulatory subunit 3E)
- SMG8 (SMG8 nonsense mediated mRNA decay factor)
- LY6G5B (lymphocyte antigen 6 family member G5B)
- CACNA1I (calcium voltage-gated channel subunit alpha1 I)
- ASAH2 (N-acylsphingosine amidohydrolase 2)
- NAT16 (N-acetyltransferase 16 (putative))
- FUCA1 (alpha-L-fucosidase 1)
- PCDHGA2 (protocadherin gamma subfamily A, 2)
- ANO3 (anoctamin 3)
- CCNI2 (cyclin I family member 2)
- NXPE1 (neurexophilin and PC-esterase domain family member 1)
- ZBTB10 (zinc finger and BTB domain containing 10)
- EGR2 (early growth response 2)
- PICALM (phosphatidylinositol binding clathrin assembly protein)
- CDC42BPB (CDC42 binding protein kinase beta)
- EXT1 (exostosin glycosyltransferase 1)
- SIAH3 (siah E3 ubiquitin protein ligase family member 3)
- TGDS (TDP-glucose 4,6-dehydratase)
- CCDC17 (coiled-coil domain containing 17)
- GOLGB1 (golgin B1)
- WDR81 (WD repeat domain 81)
- ADAMTSL4-AS2 (ADAMTSL4 antisense RNA 2)
- CPHXL (cytoplasmic polyadenylated homeobox like)
- LY96 (lymphocyte antigen 96)
- BAHCC1 (BAH domain and coiled-coil containing 1)
- TBX22 (T-box transcription factor 22)
- KLHDC1 (kelch domain containing 1)
- MPP7 (MAGUK p55 scaffold protein 7)
- FKBP2 (FKBP prolyl isomerase 2)
- CCDC85A (coiled-coil domain containing 85A)
- CRACD (capping protein inhibiting regulator of actin dynamics)
- FBLL1 (fibrillarin like rRNA 2'-O-methyltransferase 1)
- G0S2 (G0/G1 switch 2)
- SOWAHD (sosondowah ankyrin repeat domain family member D)
- ZNF101 (zinc finger protein 101)
- SLC66A1 (solute carrier family 66 member 1)
- GRAMD2A (GRAM domain containing 2A)
- DNA2 (DNA replication helicase/nuclease 2)
- PARP1 (poly(ADP-ribose) polymerase 1)
- OTUB2 (OTU deubiquitinase, ubiquitin aldehyde binding 2)
- AFF4 (ALF transcription elongation factor 4)
- GLS2 (glutaminase 2)
- ASTN1 (astrotactin 1)
- FCGR2A (Fc gamma receptor IIa)
- ABCC8 (ATP binding cassette subfamily C member 8)
- EIF2D (eukaryotic translation initiation factor 2D)
- SSX2IP (SSX family member 2 interacting protein)
- NDUFB1 (NADH:ubiquinone oxidoreductase subunit B1)
- RFX8 (regulatory factor X8)
- VMP1 (vacuole membrane protein 1)
- TRIM62 (tripartite motif containing 62)
- FICD (FIC domain protein adenylyltransferase)
- SNAP91 (synaptosome associated protein 91)
- NCOA7 (nuclear receptor coactivator 7)
- COP1 (COP1 E3 ubiquitin ligase)
- ZCCHC14 (zinc finger CCHC-type containing 14)
- FREM3 (FRAS1 related extracellular matrix 3)
- GRHL3 (grainyhead like transcription factor 3)
- CWC22 (CWC22 spliceosome associated protein)
- FOXK2 (forkhead box K2)
- MEF2A (myocyte enhancer factor 2A)
- CASR (calcium sensing receptor)
- BMPER (BMP binding endothelial regulator)
- SNX9 (sorting nexin 9)
- SHISAL2B (shisa like 2B)
- INTS4 (integrator complex subunit 4)
- NAA25 (N-alpha-acetyltransferase 25, NatB auxiliary subunit)
- POLR2M (RNA polymerase II subunit M)
- NBAS (NBAS subunit of NRZ tethering complex)
- LIN28A (lin-28 RNA binding posttranscriptional regulator A)
- FKTN (fukutin)
- ZMYND12 (zinc finger MYND-type containing 12)
- RFC4 (replication factor C subunit 4)
- BMERB1 (bMERB domain containing 1)
- C22orf39 (chromosome 22 open reading frame 39)
- ATRNL1 (attractin like 1)
- KLK10 (kallikrein related peptidase 10)
- STS (steroid sulfatase)
- ENTPD4 (ectonucleoside triphosphate diphosphohydrolase 4)
- NFX1 (nuclear transcription factor, X-box binding 1)
- ZFHX3 (zinc finger homeobox 3)
- MTPAP (mitochondrial poly(A) polymerase)
- MID1IP1 (MID1 interacting protein 1)
- CD2AP (CD2 associated protein)
- SLC38A7 (solute carrier family 38 member 7)
- STX1B (syntaxin 1B)
- TENM4 (teneurin transmembrane protein 4)
- EEF1AKMT2 (EEF1A lysine methyltransferase 2)
- DHRSX (dehydrogenase/reductase X-linked)
- GLT8D1 (glycosyltransferase 8 domain containing 1)
- H2AC4 (H2A clustered histone 4)
- ZFTA (zinc finger translocation associated)
- USE1 (unconventional SNARE in the ER 1)
- PGD (phosphogluconate dehydrogenase)
- PRKAR1A (protein kinase cAMP-dependent type I regulatory subunit alpha)
- COPA (coat protein complex I subunit alpha)
- ZFPM2 (zinc finger protein, FOG family member 2)
- C5orf22 (chromosome 5 open reading frame 22)
- MRPL19 (mitochondrial ribosomal protein L19)
- KIF9 (kinesin family member 9)
- SPIN3 (spindlin family member 3)
- PEX11A (peroxisomal biogenesis factor 11 alpha)
- HDIP1 (HDAC and MIER1 interacting protein 1)
- SERTAD1 (SERTA domain containing 1)
- GPR146 (G protein-coupled receptor 146)
- E2F6 (E2F transcription factor 6)
- KIF15 (kinesin family member 15)
